Set: LJP006 PC3 24H-mitoxantrone-1.11
Species: Homo sapiens
Database: Enrichr library LINCS L1000 Chem Pert
Set type: genes differentially expressed after treatment with a drug or compound
Resource: https://clue.io/

Up-regulated or higher (117):
- MCOLN1 (mucolipin TRP cation channel 1)
- MXRA5 (matrix remodeling associated 5)
- FILIP1L (filamin A interacting protein 1 like)
- OAS1 (2'-5'-oligoadenylate synthetase 1)
- NUPR1 (nuclear protein 1, transcriptional regulator)
- ASPN (asporin)
- NEAT1 (nuclear paraspeckle assembly transcript 1)
- CRIP1 (cysteine rich protein 1)
- HOPX (HOP homeobox)
- CILP (cartilage intermediate layer protein)
- IFI30 (IFI30 lysosomal thiol reductase)
- SPAG4 (sperm associated antigen 4)
- C1orf54 (chromosome 1 open reading frame 54)
- TOB1 (transducer of ERBB2, 1)
- CCN2 (cellular communication network factor 2)
- MAF (MAF bZIP transcription factor)
- CCL5 (C-C motif chemokine ligand 5)
- LAMP3 (lysosome associated membrane protein 3)
- DDIT3 (DNA damage inducible transcript 3)
- PRKACB (protein kinase cAMP-activated catalytic subunit beta)
- ORMDL2 (ORMDL sphingolipid biosynthesis regulator 2)
- CD83 (CD83 molecule)
- GADD45A (growth arrest and DNA damage inducible alpha)
- REG1A (regenerating family member 1 alpha)
- CD55 (CD55 molecule (Cromer blood group))
- CXCL2 (C-X-C motif chemokine ligand 2)
- STAT1 (signal transducer and activator of transcription 1)
- MIR22HG (MIR22 host gene)
- HLA-C (major histocompatibility complex, class I, C)
- PEG10 (paternally expressed 10)
- KLF2 (KLF transcription factor 2)
- COL1A1 (collagen type I alpha 1 chain)
- ATF5 (activating transcription factor 5)
- H1-2 (H1.2 linker histone, cluster member)
- GNAS (GNAS complex locus)
- GADD45B (growth arrest and DNA damage inducible beta)
- NFKBIE (NFKB inhibitor epsilon)
- COL5A2 (collagen type V alpha 2 chain)
- AOPEP (aminopeptidase O (putative))
- KCNE4 (potassium voltage-gated channel subfamily E regulatory subunit 4)
- CDH6 (cadherin 6)
- HOXC6 (homeobox C6)
- SYNE2 (spectrin repeat containing nuclear envelope protein 2)
- BBOX1 (gamma-butyrobetaine hydroxylase 1)
- BAG1 (BAG cochaperone 1)
- GDF15 (growth differentiation factor 15)
- PER2 (period circadian regulator 2)
- BMP4 (bone morphogenetic protein 4)
- EMX2 (empty spiracles homeobox 2)
- HERC5 (HECT and RLD domain containing E3 ubiquitin protein ligase 5)
- BECN1 (beclin 1)
- RIOK3 (RIO kinase 3)
- CDKN1C (cyclin dependent kinase inhibitor 1C)
- CCNE2 (cyclin E2)
- SAT1 (spermidine/spermine N1-acetyltransferase 1)
- SOD2 (superoxide dismutase 2)
- RHOB (ras homolog family member B)
- TAP1 (transporter 1, ATP binding cassette subfamily B member)
- DDB2 (damage specific DNA binding protein 2)
- RETREG2 (reticulophagy regulator family member 2)
- TPPP3 (tubulin polymerization promoting protein family member 3)
- CCN1 (cellular communication network factor 1)
- COL3A1 (collagen type III alpha 1 chain)
- CXADR (CXADR cell adhesion molecule)
- APOBEC3G (apolipoprotein B mRNA editing enzyme catalytic subunit 3G)
- JUN (Jun proto-oncogene, AP-1 transcription factor subunit)
- MT1M (metallothionein 1M)
- BAMBI (BMP and activin membrane bound inhibitor)
- MEOX2 (mesenchyme homeobox 2)
- ACKR3 (atypical chemokine receptor 3)
- ATF3 (activating transcription factor 3)
- CCL4 (C-C motif chemokine ligand 4)
- CDKN1A (cyclin dependent kinase inhibitor 1A)
- CLGN (calmegin)
- PARP12 (poly(ADP-ribose) polymerase family member 12)
- BRCA1 (BRCA1 DNA repair associated)
- NAT1 (N-acetyltransferase 1)
- TCTA (T cell leukemia translocation altered)
- DUSP10 (dual specificity phosphatase 10)
- IL6 (interleukin 6)
- GABARAPL1 (GABA type A receptor associated protein like 1)
- HLA-B (major histocompatibility complex, class I, B)
- IFI27 (interferon alpha inducible protein 27)
- OASL (2'-5'-oligoadenylate synthetase like)
- RBP1 (retinol binding protein 1)
- AKAP8L (A-kinase anchoring protein 8 like)
- TUFT1 (tuftelin 1)
- H1-0 (H1.0 linker histone)
- UCP2 (uncoupling protein 2)
- IGF1 (insulin like growth factor 1)
- MT1E (metallothionein 1E)
- TNFSF10 (TNF superfamily member 10)
- EIF1B (eukaryotic translation initiation factor 1B)
- SPON2 (spondin 2)
- ISG15 (ISG15 ubiquitin like modifier)
- IFI6 (interferon alpha inducible protein 6)
- MAGEA3 (MAGE family member A3)
- GNLY (granulysin)
- FBN1 (fibrillin 1)
- CITED2 (Cbp/p300 interacting transactivator with ED-rich tail 2)
- RFC4 (replication factor C subunit 4)
- CD37 (CD37 molecule)
- GNAI1 (G protein subunit alpha i1)
- KHDC4 (KH domain containing 4, pre-mRNA splicing factor)
- PMAIP1 (phorbol-12-myristate-13-acetate-induced protein 1)
- GAS1 (growth arrest specific 1)
- MAFB (MAF bZIP transcription factor B)
- JUND (JunD proto-oncogene, AP-1 transcription factor subunit)
- EDN1 (endothelin 1)
- SGK1 (serum/glucocorticoid regulated kinase 1)
- MOAP1 (modulator of apoptosis 1)
- MX1 (MX dynamin like GTPase 1)
- PLSCR4 (phospholipid scramblase 4)
- GOLGA8H (golgin A8 family member H)
- UBE3B (ubiquitin protein ligase E3B)
- ASS1 (argininosuccinate synthase 1)
- BST2 (bone marrow stromal cell antigen 2)

Down-regulated or lower (96):
- TM9SF3 (transmembrane 9 superfamily member 3)
- SCGB1A1 (secretoglobin family 1A member 1)
- ECD (ecdysoneless cell cycle regulator)
- DLGAP5 (DLG associated protein 5)
- JCHAIN (joining chain of multimeric IgA and IgM)
- CRTAP (cartilage associated protein)
- PCLO (piccolo presynaptic cytomatrix protein)
- APOD (apolipoprotein D)
- SEPHS1 (selenophosphate synthetase 1)
- MAP4K4 (mitogen-activated protein kinase kinase kinase kinase 4)
- OLFM4 (olfactomedin 4)
- SLC19A1 (solute carrier family 19 member 1)
- ASPM (assembly factor for spindle microtubules)
- PIK3R1 (phosphoinositide-3-kinase regulatory subunit 1)
- AZGP1 (alpha-2-glycoprotein 1, zinc-binding)
- FCGBP (Fc gamma binding protein)
- NRCAM (neuronal cell adhesion molecule)
- MLPH (melanophilin)
- SPDEF (SAM pointed domain containing ETS transcription factor)
- PLK1 (polo like kinase 1)
- KRT15 (keratin 15)
- HEY1 (hes related family bHLH transcription factor with YRPW motif 1)
- MAP1B (microtubule associated protein 1B)
- NQO1 (NAD(P)H quinone dehydrogenase 1)
- ALDOC (aldolase, fructose-bisphosphate C)
- SVIL (supervillin)
- CA2 (carbonic anhydrase 2)
- HMGA2 (high mobility group AT-hook 2)
- INPP4B (inositol polyphosphate-4-phosphatase type II B)
- PFKL (phosphofructokinase, liver type)
- SRPX (sushi repeat containing protein X-linked)
- SORD (sorbitol dehydrogenase)
- AK4 (adenylate kinase 4)
- CX3CR1 (C-X3-C motif chemokine receptor 1)
- METTL9 (methyltransferase 9, His-X-His N1(pi)-histidine)
- PIP (prolactin induced protein)
- RGS2 (regulator of G protein signaling 2)
- TSPAN4 (tetraspanin 4)
- AUTS2 (activator of transcription and developmental regulator AUTS2)
- CCNA2 (cyclin A2)
- TCFL5 (transcription factor like 5)
- LTF (lactotransferrin)
- CRIM1 (cysteine rich transmembrane BMP regulator 1)
- PKIA (cAMP-dependent protein kinase inhibitor alpha)
- MMP1 (matrix metallopeptidase 1)
- ALDH7A1 (aldehyde dehydrogenase 7 family member A1)
- FCHSD2 (FCH and double SH3 domains 2)
- NME4 (NME/NM23 nucleoside diphosphate kinase 4)
- AURKA (aurora kinase A)
- SLC5A3 (solute carrier family 5 member 3)
- ANPEP (alanyl aminopeptidase, membrane)
- LYPLA1 (lysophospholipase 1)
- FERMT1 (FERM domain containing kindlin 1)
- SLIT2 (slit guidance ligand 2)
- INSIG1 (insulin induced gene 1)
- CRYM (crystallin mu)
- ZNF395 (zinc finger protein 395)
- SMAD1 (SMAD family member 1)
- PLCB1 (phospholipase C beta 1)
- CRYBG1 (crystallin beta-gamma domain containing 1)
- WNT5A (Wnt family member 5A)
- CCNF (cyclin F)
- CD59 (CD59 molecule (CD59 blood group))
- KCNJ15 (potassium inwardly rectifying channel subfamily J member 15)
- PRKCB (protein kinase C beta)
- CHMP6 (charged multivesicular body protein 6)
- MAPKAPK3 (MAPK activated protein kinase 3)
- CIAO3 (cytosolic iron-sulfur assembly component 3)
- KIF14 (kinesin family member 14)
- TGFBR2 (transforming growth factor beta receptor 2)
- STEAP1 (STEAP family member 1)
- SMAD3 (SMAD family member 3)
- CDK14 (cyclin dependent kinase 14)
- TOP2B (DNA topoisomerase II beta)
- PRKCA (protein kinase C alpha)
- MRTFB (myocardin related transcription factor B)
- BASP1 (brain abundant membrane attached signal protein 1)
- KRT19 (keratin 19)
- KCNN4 (potassium calcium-activated channel subfamily N member 4)
- RDX (radixin)
- CENPF (centromere protein F)
- ERO1A (endoplasmic reticulum oxidoreductase 1 alpha)
- TFF1 (trefoil factor 1)
- MGLL (monoglyceride lipase)
- FHOD3 (formin homology 2 domain containing 3)
- ALCAM (activated leukocyte cell adhesion molecule)
- CAV1 (caveolin 1)
- CSTA (cystatin A)
- LOXL1 (lysyl oxidase like 1)
- ABR (ABR activator of RhoGEF and GTPase)
- HBE1 (hemoglobin subunit epsilon 1)
- BNIP3L (BCL2 interacting protein 3 like)
- ANXA3 (annexin A3)
- LAMA3 (laminin subunit alpha 3)
- TBC1D5 (TBC1 domain family member 5)
- DAG1 (dystroglycan 1)
